Cd56Dim Nk Atopic Dermatitis GSE125916 1
Homo sapiens, Enrichr library RNAseq Automatic GEO Signatures Human

Study: GSE125916
Set type: genes differentially expressed between conditions of a GEO RNA-seq study

Up-regulated or higher (250):
AC026348.1, ACOX3, ADNP, AGAP4, AGK, AIMP2, AK6, ALG6, AMPH, ANGPT1, AP3B1, APOBEC3B, ARHGEF2, ARHGEF26, ARL17A, ARRDC5, ARSG, ASF1A, ATOSB, AXL, B3GALNT1P1, BAG4, BATF, BRD4, BRD8,
C11orf98, C12orf60, C16orf54, CACUL1, CASP2, CBR4, CCRL2, CCSAP, CD38, CD3D, CDC16, CDC25C, CDC6, CDCA7L, CENPK, CHCHD4, CLEC2D, CLEC4A, CLOCK, CNIH4, CNPY4, COQ3, CRK, CSNK1A1, CSTF1,
CSTF2, CTC-359D24.3, CTRL, CYP11A1, DAXX, DBT, DCAF4L1, DCLRE1C, DCPH1, DCTPP1, DEAF1, DGKQ, DPYSL2, DTL, DTX3L, E2F5, EFHD1, EGLN3, EIF2B2, ELAPOR2, ELOVL6, EMILIN2, EXOSC3, FAM110A, FASLG,
FBXO4, FBXO42, FBXW4, FIG4, FRMD5, GBP3, GDAP2, GIMAP5, GIMAP8, GLE1, GLS, GOLGA2P5, GPALPP1, GRAP2, HACD3, HELLS, HMBS, HMGB1P3, HSPA1A, HSPH1, IL1R1, IPMK, JKAMP, KANSL1L, KLRK1,
KYAT1, LRPPRC, LRR1, LYG2, MCCC2, MED20, MOV10, MR1, MRPL36, MTSS1, MX2, NAA15, NAT1, NCOA5, NDUFA12, NEGR1, NLK, NPAP1, OAS2, OASL, OBI1, PAPOLG, PARP14, PARP9, PDCD7,
PDLIM2, PFAS, PFKFB2, PGM5P2, PIK3CG, PIM2, PLEKHA1, PLEKHA8P1, PPP1CB, PPP2R1B, PRDX3, PSMA8, PTGR3, PTMAP2, PTPRE, PYM1, RAB22A, RAI14, RASEF, RBL1, RBM45, RBM6, RDX, RFC3, RNASEH2B,
RNF34, RP11-124L9.1, RP11-268I9.1, RP11-345P4.6, RP11-383F6.1, RP11-420K10.1, RP11-673C5.1, RP11-75L1.2, RP11-80H18.3, RP3-370M22.8, RP9P, RPP40, RRP8, RTKN2, RTL10, SAMD4A, SCART1, SEC23B, SENP5, SERPINB9, SIGMAR1, SINHCAF, SKA2, SLC12A2, SLC29A1,
SLC30A7, SLC35G2, SLC7A1, SLCO1A2, SLX1A, SLX4IP, SMAD9, SNRPGP2, SOCS2, SP110, SP4, SPTLC2, SRPK2, STAT1, STING1, STX2, SUOX, SYNJ2BP, TASL, TASOR, TBC1D23, TBX21, THAP5, TIPRL, TK1,
TMEM168, TMEM184C, TMEM256-PLSCR3, TMEM256P2, TMEM33, TMEM41B, TMEM60, TMTC3, TP53, TPTEP1, TRIM13, TRIM27, TRIM35, TRIM38, TSEN2, UBE2T, UBE4A, VAPB, VPS26A, VPS41, VTA1, WASHC2EP, WBP4, WDR3, WDR76,
WIPI1, YWHAH, ZBED2, ZDHHC13, ZFC3H1, ZMIZ1, ZNF17, ZNF180, ZNF2, ZNF226, ZNF239, ZNF253, ZNF319, ZNF33B, ZNF397, ZNF443, ZNF547, ZNF576, ZNF613, ZNF740, ZNF761, ZNF775, ZNF816, ZNF85, ZNG1A

Down-regulated or lower (250):
FXYD5, SEMA6B, S100A8, LTBP4, GADD45A, RBM38, RP11-553P9.1, AC010970.2, IER5, DTD1, RPS9, DDIT4, RP11-701H24.9, ENO2, CXXC4, SERTAD3, H2BC21, BEX4, RPL7A, TSPYL4, RP11-504P24.3, AHRR, MISFA, DYNC2H1, DNAJB9,
DBNDD2, C15orf61, IFT52, ZFAND2A, RNF139, ATP5MGL, RP11-619A10.1, HNRNPA1, RPL5, RACK1, FPR1, PDE4D, KDSR, EEF1A1P4, EEF1A1P11, CCNL1, CD44, LRRC37A, AREG, ISCA1, NLRP3, RPS11, SESN2, MRPL44, NCR3LG1,
JOSD1, ZNF709, CEBPZOS, CDKN2AIP, NR3C2, ELAPOR1, RPL10, PPP1R15B, RPL7P6, APOA1, KCNK2, VAMP3, TBC1D12, FUT6, LGALS4, RCOR1, ACSBG1, ARL4C, TPD52, DDX5, RGPD5, LETM2, DDIT3, PGRMC2, ENC1,
YPEL5, RPL15, TPT1, CASTOR3P, BCL6, GPRASP1, PTP4A1, EEF1A1P8, MRPS24, VPS37B, RP11-473P24.2, PER1, CD69, AC000095.12, TENT5C, BEX2, EPC2, ULK4P3, FOS, RPS25, NR4A2, TIPARP, SRSF5, ZNF821, PSTK,
RP11-2H8.4, EBPL, ZNF749, PLEKHF2, APOM, CCNT1, ORM2, ATF4, VDAC2, YPEL2, RPS6P16, OAT, EEF1A1, SCPEP1, POLR1D, ZNF556, ITPRIP, YRDC, IER2, QKI, LITAF, MAP1LC3B, ARFIP2, RPS17, LRRC75A,
EEF1A1P38, RPSA, RP11-437B10.1, MS4A1, RP11-1084A12.1, RPL12, EEF1B2, TRIAP1, TP53INP2, SERTAD1, UBC, H1-3, CNTD1, DUSP2, ZBTB26, AMD1, RPS13, TSC22D1, RAB3A, RPL17, ODC1, CREBRF, BCL2L11, RPL14, CTB-134H23.3,
RPL24, DIAPH2, RPS3A, CTH, FAM53C, ALG2, SIGLEC17P, GPR143, SACK1D, TP53TG5, PTP4A2, ZMAT2, NRIP1, NUDT15, TNFRSF10D, EIF5AP2, CIRBP, GABARAPL1, RPS5, ZNF394, TKTL1, RPS16, PLS3, BTG2, H2AJ,
CNTNAP3, NR1D2, ARPC4-TTLL3, GADD45B, JUNB, RPL13AP5, BACH1, ERC1, AC093838.4, EIF1, SPATA2, SRSF7, CREG1, NUAK1, HNRNPA3P2, ZBTB21, SH3BGR, EIF4A1, PGBD3, LDOC1, RPL7P1, CH17-270A2.2, RELA, CNBD2, SERTAD2,
MXI1, ANK3, CATSPERH, NFIA, EEF1A1P6, ACER3, SRSF8, ATG2A, EEF1A1P13, RGS2, LYPD3, MYO15A, PSPH, SMPDL3B, DRAXIN, MLF2, CSRNP1, HMGN5, RPLP0, LDHA, RSL24D1, HEMGN, RPLP2, LIPA, CHPT1,
PTAR1, MVD, BAG5, H2BC19P, RPL18, BAIAP2L1, IRS2, SMNDC1, PIK3R1, LMNB1, RPL4, TUBA4A, MFSD1P1, VCAN, MRPL37P1, WDR19, TRA2B, PPIAL4E, FOSL2, RPL30, RPL28, FGF9, NAAA, NUCLEOLIN, OTUD1
